# GATA4 KO MOUSE GSE11194 CREEDSID GENE 510 DOWN

Organism: Mus musculus (genes given as human orthologs)
Source: ChEA3 benchmark signatures
Content: genes that go down after a single transcription factor is knocked out, knocked down or overexpressed (GEO study)

Genes (228):
AADAC, ABCD1, ACAA2, ACAD11, ACAT1, ACBD4, ACE, ACO1, ACSL5, ACY1, ADA, ADH1A, ADH4, ADIPOR2, AGMO, AHCYL1, AK2, AK3, ALDH1A1, ALDOB, ALPI, ANO6, ANPEP, AP1S3, APOA1,
APOA4, APOC2, APOC3, ARG2, ARL14, ASAH2, ATL2, BBOX1, BPNT1, BST1, CASP3, CASP6, CAT, CBR1, CCK, CCL24, CD36, CD81, CDA, CDC50B, CDR2, CGREF1, CHDH, CHGB, CIDEB,
CKB, CKMT1A, CLDN15, COPB2, COPZ1, CPS1, CREB3L2, CREB3L3, CRIP1, CYB5A, CYB5B, CYB5R3, CYP1A1, DAP, DBP, DDC, DGAT1, DGAT2, DHRS1, DHRS4, DIO1, DNASE1, DSTN, DYNLL2, ENPP3,
EPHX2, FABP1, FABP2, FAM234A, FBLN1, FCGBP, FMO5, FTH1, GDA, GDE1, GGT1, GIP, GLOD5, GLUD1, GPAT3, GPX1, GPX4, GSDMD, GSTA1, GSTA4, GSTK1, GSTM3, GSTP1, GSTT1, GUCA2B,
H1-0, HADH, HSD17B6, HSPD1, IDH1, IFI30, IFIT1, IGSF23, ISG15, IYD, KDELR1, KHK, LAMP1, LAP3, LCT, LEAP2, LPGAT1, MAOA, MAOB, MCFD2, MDH2, ME2, MERTK, MIA2, MME,
MOCS2, MOGAT2, MS4A10, MTARC2, MTTP, MYO7B, NAPRT, NAT8, NDUFA1, NDUFA5, NDUFB3, NEAT1, NFE2L2, NPC1L1, OAZ1, OCIAD2, OLFM4, OTOP3, P4HB, PACSIN2, PAPSS2, PCBP1, PCYT2, PGAM1, PGK1,
PHYH, PIGR, PKM, PLAC8, PLEKHF1, PLPP1, PPA1, PPP1CC, PRAP1, PRDX5, PRKG2, PRPSAP1, PRXL2A, PSME2, PTGR1, RBP2, REEP6, REG3A, RETREG1, RETSAT, RMDN3, RNF186, SCO2, SCP2, SEC13,
SEC14L2, SEC23A, SEC24D, SEC31A, SELENOP, SELENOW, SEMA4G, SGPL1, SLC13A2, SLC15A1, SLC16A10, SLC25A15, SLC25A45, SLC26A6, SLC27A2, SLC27A4, SLC2A2, SLC2A5, SLC36A1, SLC37A4, SLC3A2, SLC43A2, SLC46A1, SLC4A7, SLC5A1,
SLC5A11, SLC5A12, SLC6A8, SLC7A7, SLC7A8, SMAD4, SMPDL3B, SPNS2, SRSF5, SULT1B1, SURF4, SUSD2, TM4SF5, TM6SF2, TMA7, TMBIM6, TMEM263, TMEM37, TMEM41A, TMEM86A, TPI1, TREH, TUBA1B, UGDH, UGT1A10,
UGT2A3, UQCRC1, XDH
